Gene list: BRD-A18419789_Etoposide_HA1E_6.0_h_10.0_um
Species: Homo sapiens
Database: Harmonizome dataset LINCS L1000 CMAP Signatures of Differentially Expressed Genes for Small Molecules
Set type: small molecule perturbation
Association: gene-small molecule associations by differential expression of gene following small molecule perturbation
Measurement: gene expression by L1000 assay

Increased expression (89):
NAMPT GDF15 SCGB1D2 DYRK3 FEN1 JUNB MLLT11 RNF19B PCLAF KRT6A LMO4 FDXR BLCAP PLEK2 ICAM1 S100A8 SFN SCGB2A2 FXYD6 DDIT4 PKP1 CENPU SLC6A8 GPC4 S100A14
CDKN1A EFNB2 XIST IFI27 CCL20 ALDH2 KRT14 CXADR KRT6B ALOX5AP CA2 FAS DUSP14 CXCL10 HPSE UGCG TIGAR CD9 PMAIP1 TRIAP1 LY6D MMP12 TRIM29 SPRR1B KCNJ2
DES SOD2 GEM TSKU SERPINB5 IL1RN INPP1 DTL TPD52L1 1060P11.3 PPP1R3C PCNA PRDX2 SESN1 CCL4 LCP2 CLU LPAR2 HSPA4L HBEGF ATF3 KRT17 NCF2 BTG2 DSG3
IL1B KRT5 IER3 G0S2 ETS2 ABHD4 S100A9 RELB RHOB RALGDS THBD REG1A IER5 SERPINB2

Decreased expression (80):
ADD3, ADGRG6, AHNAK, ALB, ALCAM, ARL6IP1, ASPM, AURKA, BUB1, CALB1, CCNA2, CCNB1, CCNF, CD302, CDC25B, CDCA3, CDKN1B, CENPA, CENPE, CENPF, COL14A1, COL1A1, COL6A1, CTDSP2, CXCL12,
DCBLD2, DCN, DEPDC1, DKK1, DLC1, DLGAP5, DPYSL3, EIF5A, FN1, GOLGA8A, GTSE1, HERPUD1, HMMR, HOXA5, HSPA8, IGF2BP3, IL1R1, IL6ST, ITGBL1, KIF2C, KLF6, KPNA2, LRRC41, LUM, MAN1A1,
MBNL1, MBNL2, MDFIC, MKI67, MT1F, NCAPD2, NR2F2, NRP1, PLK1, POLR2I, PSRC1, PURA, QPRT, RARRES1, RHOBTB3, RPS4Y1, SKAP2, SLIT2, SMAD3, SMC4, TBCB, TFPI, TFPI2, TGFBR2, THBS1,
TPX2, UBE2C, UBE2S, UGT2B28, VCAN
